Organism: Homo sapiens
Source: Enrichr library LINCS L1000 Chem Pert
Set type: genes differentially expressed after treatment with a drug or compound
Resource: https://clue.io/

Up-regulated or higher (18):
AP3S2, CDC6, BUB1, PGRMC1, HSPH1, TRAPPC3, CHD7, ECHDC1, ESR1, CEP76, YRDC, REX1BD, ASGR2, IGHM, GRTP1, EDA, ATP6V0C, VAT1

Down-regulated or lower (50):
- ADAMTS8 (ADAM metallopeptidase with thrombospondin type 1 motif 8)
- ATP2C1 (ATPase secretory pathway Ca2+ transporting 1)
- BCAR3 (BCAR3 adaptor protein, NSP family member)
- BEX4 (brain expressed X-linked 4)
- CALY (calcyon neuron specific vesicular protein)
- CCR1 (C-C motif chemokine receptor 1)
- CTSE (cathepsin E)
- DPYSL4 (dihydropyrimidinase like 4)
- DTNA (dystrobrevin alpha)
- HAVCR1 (hepatitis A virus cellular receptor 1)
- ITFG1 (integrin alpha FG-GAP repeat containing 1)
- KCNF1 (potassium voltage-gated channel modifier subfamily F member 1)
- KDM4A (lysine demethylase 4A)
- LHCGR (luteinizing hormone/choriogonadotropin receptor)
- MTMR7 (myotubularin related protein 7)
- NPEPL1 (aminopeptidase like 1)
- NQO2 (N-ribosyldihydronicotinamide:quinone dehydrogenase 2)
- PLP1 (proteolipid protein 1)
- PLSCR2 (phospholipid scramblase 2)
- PLXDC1 (plexin domain containing 1)
- PLXNB1 (plexin B1)
- PODXL (podocalyxin like)
- POLR2J (RNA polymerase II subunit J)
- POLR3F (RNA polymerase III subunit F)
- PPP1R14B (protein phosphatase 1 regulatory inhibitor subunit 14B)
- PPWD1 (peptidylprolyl isomerase domain and WD repeat containing 1)
- REEP4 (receptor accessory protein 4)
- RFPL2 (ret finger protein like 2)
- RFX1 (regulatory factor X1)
- RIMS2 (regulating synaptic membrane exocytosis 2)
- RNASEH2A (ribonuclease H2 subunit A)
- RPA1 (replication protein A1)
- RREB1 (ras responsive element binding protein 1)
- SERPINB3 (serpin family B member 3)
- SLC17A2 (solute carrier family 17 member 2)
- SLC29A1 (solute carrier family 29 member 1 (Augustine blood group))
- SLC30A10 (solute carrier family 30 member 10)
- SLC38A6 (solute carrier family 38 member 6)
- SLC38A7 (solute carrier family 38 member 7)
- SNAPC3 (small nuclear RNA activating complex polypeptide 3)
- SOD2 (superoxide dismutase 2)
- SOX11 (SRY-box transcription factor 11)
- SPINK2 (serine peptidase inhibitor Kazal type 2)
- SPN (sialophorin)
- SPPL2B (signal peptide peptidase like 2B)
- SQLE (squalene epoxidase)
- SRC (SRC proto-oncogene, non-receptor tyrosine kinase)
- SRPK3 (SRSF protein kinase 3)
- TAPBPL (TAP binding protein like)
- TDRD3 (tudor domain containing 3)

Set: CPC008 A375 6H-ncgc00241435-01-10.0
